Gene list: Dicyclohexylamine
Species: Homo sapiens
Database: Enrichr library Proteomics Drug Atlas 2023
Set type: proteins whose abundance changes after treatment with a compound
Resource: https://www.nature.com/articles/s41587-022-01539-0

Up-regulated or higher (147):
- RAD18 (RAD18 E3 ubiquitin protein ligase)
- ZNF264 (zinc finger protein 264)
- TIMM23 (translocase of inner mitochondrial membrane 23)
- USP30 (ubiquitin specific peptidase 30)
- CPA4 (carboxypeptidase A4)
- EZH2 (enhancer of zeste 2 polycomb repressive complex 2 subunit)
- REV1 (REV1 DNA directed polymerase)
- PRKCG (protein kinase C gamma)
- KLF5 (KLF transcription factor 5)
- SLC12A4 (solute carrier family 12 member 4)
- PGLS (6-phosphogluconolactonase)
- BAK1 (BCL2 antagonist/killer 1)
- ITFG2 (integrin alpha FG-GAP repeat containing 2)
- LRP11 (LDL receptor related protein 11)
- MRPS12 (mitochondrial ribosomal protein S12)
- COX10 (cytochrome c oxidase assembly factor heme A:farnesyltransferase COX10)
- MGMT (O-6-methylguanine-DNA methyltransferase)
- NKIRAS2 (NFKB inhibitor interacting Ras like 2)
- PIWIL2 (piwi like RNA-mediated gene silencing 2)
- PLD6 (phospholipase D family member 6)
- BRD8 (bromodomain containing 8)
- EPHB3 (EPH receptor B3)
- YWHAE (tyrosine 3-monooxygenase/tryptophan 5-monooxygenase activation protein epsilon)
- SNRNP35 (small nuclear ribonucleoprotein U11/U12 subunit 35)
- SEC22A (SEC22 homolog A, vesicle trafficking protein)
- RPS27A (ribosomal protein S27a)
- SRP14 (signal recognition particle 14)
- ARG2 (arginase 2)
- NAGA (alpha-N-acetylgalactosaminidase)
- LEPROTL1 (leptin receptor overlapping transcript like 1)
- NECTIN3 (nectin cell adhesion molecule 3)
- RHOC (ras homolog family member C)
- MOB3A (MOB kinase activator 3A)
- PKM (pyruvate kinase M1/2)
- PEX5 (peroxisomal biogenesis factor 5)
- ING5 (inhibitor of growth family member 5)
- IFT81 (intraflagellar transport 81)
- RNF169 (ring finger protein 169)
- CYB5A (cytochrome b5 type A)
- COPE (coat protein complex I subunit epsilon)
- COMMD3 (COMM domain containing 3)
- CDC42SE2 (CDC42 small effector 2)
- CRIPT (CXXC repeat containing interactor of PDZ3 domain)
- ARAP3 (ArfGAP with RhoGAP domain, ankyrin repeat and PH domain 3)
- FHL2 (four and a half LIM domains 2)
- SPC24 (SPC24 component of NDC80 kinetochore complex)
- SBF2 (SET binding factor 2)
- ADSL (adenylosuccinate lyase)
- LYRM7 (LYR motif containing 7)
- EEF1A1 (eukaryotic translation elongation factor 1 alpha 1)
- TPST1 (tyrosylprotein sulfotransferase 1)
- CEP89 (centrosomal protein 89)
- MRNIP (MRN complex interacting protein)
- ZNF354B (zinc finger protein 354B)
- PLA2G6 (phospholipase A2 group VI)
- CRADD (CARD and death domain containing adaptor protein)
- SYTL3 (synaptotagmin like 3)
- DGKD (diacylglycerol kinase delta)
- ILF2 (interleukin enhancer binding factor 2)
- IER3IP1 (immediate early response 3 interacting protein 1)
- SNRK (SNF related kinase)
- RFXAP (regulatory factor X associated protein)
- CELSR2 (cadherin EGF LAG seven-pass G-type receptor 2)
- ERCC6 (ERCC excision repair 6, chromatin remodeling factor)
- ATP6V0D1 (ATPase H+ transporting V0 subunit d1)
- RHOB (ras homolog family member B)
- RARA (retinoic acid receptor alpha)
- MCM8 (minichromosome maintenance 8 homologous recombination repair factor)
- RTN4R (reticulon 4 receptor)
- PDCD2 (programmed cell death 2)
- RND3 (Rho family GTPase 3)
- CIAO1 (cytosolic iron-sulfur assembly component 1)
- ADAT1 (adenosine deaminase tRNA specific 1)
- SHROOM3 (shroom family member 3)
- CC2D2A (coiled-coil and C2 domain containing 2A)
- SLC2A3 (solute carrier family 2 member 3)
- CCNF (cyclin F)
- MGME1 (mitochondrial genome maintenance exonuclease 1)
- METAP1 (methionyl aminopeptidase 1)
- CENPM (centromere protein M)
- DOHH (deoxyhypusine hydroxylase)
- BHLHA15 (basic helix-loop-helix family member a15)
- ATAD2B (ATPase family AAA domain containing 2B)
- CEP83 (centrosomal protein 83)
- CALB2 (calbindin 2)
- BRCA2 (BRCA2 DNA repair associated)
- GPN1 (GPN-loop GTPase 1)
- FUNDC1 (FUN14 domain containing 1)
- HNRNPA1 (heterogeneous nuclear ribonucleoprotein A1)
- AK6 (adenylate kinase 6)
- RPGRIP1L (RPGRIP1 like)
- DCUN1D4 (defective in cullin neddylation 1 domain containing 4)
- ZFP90 (ZFP90 zinc finger protein)
- ALG6 (ALG6 alpha-1,3-glucosyltransferase)
- SRGAP3 (SLIT-ROBO Rho GTPase activating protein 3)
- SIDT2 (SID1 transmembrane family member 2)
- WDR19 (WD repeat domain 19)
- ZC3H10 (zinc finger CCCH-type containing 10)
- COPS4 (COP9 signalosome subunit 4)
- STK36 (serine/threonine kinase 36)
- TIMM17B (translocase of inner mitochondrial membrane 17B)
- KIAA0753 (KIAA0753)
- CAMK1D (calcium/calmodulin dependent protein kinase ID)
- ELOF1 (elongation factor 1)
- LAMA2 (laminin subunit alpha 2)
- NFIA (nuclear factor I A)
- F3 (coagulation factor III, tissue factor)
- COPZ1 (coat protein complex I subunit zeta 1)
- MAZ (MYC associated zinc finger protein)
- ZNF280B (zinc finger protein 280B)
- NUTF2 (nuclear transport factor 2)
- SERBP1 (SERPINE1 mRNA binding protein 1)
- RUNX3 (RUNX family transcription factor 3)
- ATXN7L3B (ataxin 7 like 3B)
- RELB (RELB proto-oncogene, NF-kB subunit)
- AMN1 (antagonist of mitotic exit network 1 homolog)
- ERCC8 (ERCC excision repair 8, CSA ubiquitin ligase complex subunit)
- ZNF777 (zinc finger protein 777)
- SYK (spleen associated tyrosine kinase)
- TSPAN31 (tetraspanin 31)
- ABLIM2 (actin binding LIM protein family member 2)
- MTF1 (metal regulatory transcription factor 1)
- KIAA0586 (KIAA0586)
- PLEKHH3 (pleckstrin homology, MyTH4 and FERM domain containing H3)
- PUSL1 (pseudouridine synthase like 1)
- RDH10 (retinol dehydrogenase 10)
- ABCF1 (ATP binding cassette subfamily F member 1)
- FBXO33 (F-box protein 33)
- TMEM97 (transmembrane protein 97)
- SUPT4H1 (SPT4 homolog, DSIF elongation factor subunit)
- CACNA2D2 (calcium voltage-gated channel auxiliary subunit alpha2delta 2)
- PPP3CC (protein phosphatase 3 catalytic subunit gamma)
- MMACHC (metabolism of cobalamin associated C)
- CMIP (c-Maf inducing protein)
- N4BP2L2 (NEDD4 binding protein 2 like 2)
- ATE1 (arginyltransferase 1)
- POLR2H (RNA polymerase II, I and III subunit H)
- CSNK1G2 (casein kinase 1 gamma 2)
- FSIP2 (fibrous sheath interacting protein 2)
- SNUPN (snurportin 1)
- NCOR1 (nuclear receptor corepressor 1)
- ANKH (ANKH inorganic pyrophosphate transport regulator)
- SUPT3H (SPT3 homolog, SAGA and STAGA complex component)
- MARVELD3 (MARVEL domain containing 3)
- TMEM168 (transmembrane protein 168)
- RAC2 (Rac family small GTPase 2)
- SPATA13 (spermatogenesis associated 13)

Down-regulated or lower (139):
BCL9, RABEP1, LRP10, STMN2, GRTP1, UQCRH, SLX4, RCN2, ZIC2, PUS10, PRICKLE3, PTMA, UBN1, RHOD, UQCRB, MSRB2, SPATA20, PPP1R2, R3HDM2, CLNS1A, SENP7, IKBKG, VEZT, TMPPE, OGDHL,
CD2BP2, CCDC85C, CKS1B, EXTL3, RGL2, RCN1, CASP10, DEF8, F8, JAG1, PPM1L, MCFD2, PHYH, NASP, SELENOK, WDR25, DNAH5, OSTF1, ZYX, UBAP1, MAP4K4, RASSF2, TPM3, CCDC82, UBE2G2,
ZNF428, PPP1R2B, RBPJL, ANAPC11, RASSF8, PCBD1, CTIF, FAM13A, PIP5K1A, KCTD17, RFX2, TIMP3, FKBP1A, CALU, PSAP, TPM1, KMT2B, COL14A1, CLDN3, ABCD4, ACTR1B, EPDR1, VSNL1, ABCA13, HMGCR,
BSDC1, SF3B4, SERINC1, SVBP, ZC3H12C, RUNDC1, IGBP1, TIMM8A, NES, SNRPC, RNF126, NEBL, ALPK3, DCAF4, NDEL1, ZDHHC8, TYSND1, ELL3, GPATCH2L, TPM4, TFAP4, CD58, FIG4, MTSS2, DES,
PPP1R13B, BAG3, TMOD1, KDM6A, SH2B3, PARD6G, TRIM13, PACC1, TEN1, CUL9, KHSRP, MCRIP2, AKT1S1, SSH2, FUBP1, FBXL8, YOD1, ALDH3B1, DNLZ, CNEP1R1, RAD9A, GEN1, SYTL1, LZIC, TTLL4,
PTMS, ERO1B, TSSC4, TMOD3, DTNA, GUCD1, DBI, ZBTB39, CAPRIN2, CCDC88C, ADCY10, TPM2, CENPP, TTC1
